# Fenofibrate-430 mg/kg in Corn Oil-Rat-Skeletal muscle-3d

Organism: Rattus norvegicus
Source: Enrichr library DrugMatrix
Set type: genes differentially expressed in rat or human cells and tissues after a compound
Resource: https://ntp.niehs.nih.gov/drugmatrix/

Up-regulated or higher (294):
Abcf2, Abtb1, Acaa2, Acadl, Acadm, Acads, Acadvl, Acat1, Acox1, Acsl1, Acsl4, Acta1, Actn3, Actr10, Acy1, Ada, Adhfe1, Auh, Aldh6a1, Ampd1, Ankrd9, Anp32e, Anpep, Apoa1, Apoo,
Aqp4, Araf, Arl2bp, Arl8b, Asb8, Atg101, Atp1b1, Atp5f1a, Atp5mc2, Bag2, Bag3, Bcas2, Bckdk, Bhlhe41, Bola1, Bri3, Btf3, C1qbp, Ca14, Cbr4, Ccdc47, Cd36, Cdadc1, Cdh17, Chac1,
Chchd3, Churc1, Cisd1, Ckm, Clpx, Cmbl, Cops2, Cops4, Coq10a, Cox19, Cox6a2, Cox7b, Cox8b, Cpd, Cpt1b, Cpt2, Crat, Creg1, Creld1, Crot, Ctsd, Cyp4b1, Dcxr, Ddit4l, Decr1,
Dgat2, Dnaja2, Dnajc9, Ece1, Echs1, Eci3, Egln3, Ehhadh, Eif2s1, Eif4e, Eif4ebp1, Eif5, Eif5b-ps1, Emc3, Epcam, Etf1, Etfb, Exosc5, Fabp1, Fabp2, Fbxo6, Fez2, Fgl2, Fkbp5, Fmc1,
Gabarap, Glod5, Glul, Gnpat, Golga4, Got2, Gpcpd1, Gpihbp1, Gpx3, Gstp1, Gyg1, H1f0, Hadh, Hadhb, Hectd1, Herpud1, Hibadh, Hrc, Idh3g, Ikzf5, Il15, Ipo7, Isoc2b, Ivd, Kgd4,
Klf15, Klf9, Klhdc3, Klhl41, Kpna3, Lamp1, Ldhd, Lias, LOC120101643, LOC494529, Ltap1, Maf1, Marchf6, Mcee, Med25, Mlycd, Mrpl15, Mrpl16, Mrpl28, Mrpl30, Mrpl41, Mrpl43, Mrpl9, Mrps23, Mrps35,
Mtdh, Mybpc1, Myl11, Mylk2, Myoc, Myot, Mypn, Nap1l1, Naxd, Ndufa10l1, Cbfb, Nit1, Nlgn2, Nnt, Nob1, Nol3, Nomo1, Nploc4, Npm1, Nr1d2, Nrbp2, Nsmaf, Nudt4, Nudt7, Obscn,
Oxa1l, Pacc1, Pccb, Pde4dip, Pdk2, Pdk4, Pdlim3, Pdp1, Pecr, Per1, Pfdn5, Pfkfb1, Pfkm, Pgm1, Phb2, Phlda3, Phospho1, Plpp7, Pmpca, Pnpla2, Ppm1b, Ppp1cb, Ppp1r3c, Prap1, Prdx1,
Prps1, Psma1, Psma4, Psma5, Psma6, Psmb3, Psmb4, Psmb7, Psmc1, Psmc2, Psmc5, Psmd11, Psmd12, Psmd2, Psmd3, Psmd4, Psmd6, Psme4, Ptp4a3, R3hdm1, Rab11b, Rab12, Rbis, Rcan2, Rere,
Retreg1, Retsat, Rex1bd, Rmnd5a, Rnaset2, Rpl10, Rpl23, Rpl6, Rpp14, Rps15, Rps19, Rps20, Rps6, S100g, Sar1b, Scn1b, Scnm1, Sdhb, Selenbp1, Selenow, Sert1, Sesn1, Sh2b2, Slc12a2, Slc25a20,
Slc25a33, Slc2a4, Slc48a1, Slc4a1ap, Smad5, Smtnl2, Sod1, Sorbs1, Srsf5, Stmp1, Sult1a1, Synj2, Sypl1, Tcea3, Tcp1, Tfam, Tmem256, Tmem38a, Tmem65, Tmem82, Tmod4, Tmt1a, Tnni2, Tns1, Tor1aip1,
Trappc13, Tspan8, Tst, Ttc1, Txlnb, Txnip, Ube2b, Ubl3, Uckl1, Ugp2, Urod, Use1, Usp2, Vamp5, Vdac2, Vezt, Wbp2, Ybx3, Ypel3

Down-regulated or lower (305):
Klc1, Tpcn1, Eln, Sgcb, Kdelr2, Tle5, Klhl5, Slc25a3, Pxdn, Sdhd, Rraga, Fam98a, Myl3, Septin2, Tjap1, Ywhag, Rnpep, Phkg1, Tmed9, Arf4, Ndufv2, Col6a1, Mast4, Rhoc, Cycs,
Tardbp, Gamt, Tubb4b, Cdc42, Vdac3, Glycam1, Wdr1, Calm2, Bin1, Dlat, Gnb1, Nid2, Flna, Kmt5c, Postn, Psme1, Amfr, Casq2, Kat2b, Akr1a1, Raly, Fem1b, Hnrnpk, Slc25a4, Pabir1,
Pmp22, Mdh2, Ehd2, Csrp1, Cstb, Col4a5, Smim7, Tyrobp, Ap1s2, Ntmt1, Ndufb5, Rps10, Ptpn11, Anapc5, Serbp1, Cavin1, Anxa5, Cd48, Hcfc1r1, LOC685883, Ldhal1, Tubb5, Col1a1, Atp1b3, Htra1,
Uba2, Zfp36l1, Nfib, Cav1, Hhatl, Stmn1, Arl6ip5, Gpc1, Eef1g, Hspb6, Rpl10a, Tigar, Ccng1, Akt1, Mfap5, Abra, Dcn, Rps17, Tsc22d4, Slc37a4, Atp5po, Eef1b2, Ldha, Spop, Atp5mc3,
Ndufb7, Chordc1, Atp5mf, Trak1, Arhgef7, Uqcrc2, Ppa1, Fcna, Bmal1, Atp5pb, Gng3, Rgs5, Wsb2, Nrep, Thap4, Mrpl42, Hspa5, Hspb8, Atp5f1d, Atp5f1c, Sparc, Itgb1bp2, Gask1b, Ssr2, Fhl1,
Itga7, Dot1l, Tnfrsf12a, Tuba1b, Fbxw5, Rnf10, Tppp3, Tfrc, Dyrk2, Palm2akap2, Rps6kb1, Isca1, Cxxc5, Ywhah, Fermt2, Nudt3, Pgp, Rarres2, Tagln2, Lmcd1, Col4a1, Snrpb, Rab11fip5, Macrod1, Atp5mc1,
Coa5, Mrpl45, Pdlim1, Cnn3, Cox5a, Cavin3, Cryab, RT1-Da, Actn2, Tceal9, Rpsa, Cfl1, Cav3, Col6a3, Cacna2d1, Snw1, Agl, Wdr83os, Myh9, Psme2, Kank1, Cox14, Sub1, Ccdc80, Uqcrh,
Rpl39, Rcn3, Gadd45gip1, Dynll1, Rps8, Dffa, Xirp1, LOC690109, Tpt1, Mrfap1, Fitm1, Cxcl12, Tmem11, Lyz2, Ca3, Casq1, Pfdn1, LOC100125365, Micos10, Sh3bgr, Vegfa, Ankrd10, Mfge8, Tpm4, Idh3a,
Fam53a, Akr1b1, Mpc1, Hmgn1, Ppp3r1, Eif4g2, S100a16, Fkbp1a, Arhgdib, Selenof, Gadd45a, Zmat2, Rpl32, Prxl2b, Dennd5a, Arid2, Pcolce, Hmgn3, Lamb1, Itm2c, Bzw1, Tpm1, Ndufa3, Vash2, Mavs,
Cpa1, Tmod1, Anxa1, Trim72, Mrpl17, Guk1, Prph, Tmem263, Cd74, Pgk1, Cdkn1c, RGD1565157, Ltbp4, Col5a3, Ldb3, Vim, Tagln, Uso1, Tpm2, Mybph, Snx3, Trim35, Ahdc1, Smyd2, Pnp,
Cdh13, Apoe, Dhrs7c, Dstn, Nme2, Eef2, Tmem50a, S100a4, Bola3, Hopx, Tspan12, Smarcd3, C1qc, Adprhl1, Col14a1, Ndufb8, Igfbp5, Smpd1, Cacng1, Tmem134, Slc38a2, Lgals1, Alas1, Nek7, Serf2,
Nexn, Stbd1, Rpl35a, Acta2, Rtl8a, Rps11, Aoc3, Uqcc2, Iqsec2, Mbd3, Ostf1, Kiaa1191, Col5a1, Serpinh1, Kcna2, Nnat, Kmt5a, Hacd1, Pgam1, Myadm, Apln, Calm3, Eif2s2, Ola1, Rbm8a,
Marcks, Timm10, Sncg, Park7, Myh11
